# CPC015 MCF7 24H-tamoxifen citrate-10.0

Organism: Homo sapiens
Source: Enrichr library LINCS L1000 Chem Pert
Set type: genes differentially expressed after treatment with a drug or compound
Resource: https://clue.io/

Up-regulated or higher (40):
- ELP4 (elongator acetyltransferase complex subunit 4)
- RAD50 (RAD50 double strand break repair protein)
- CDKN2A (cyclin dependent kinase inhibitor 2A)
- AKR7A2 (aldo-keto reductase family 7 member A2)
- ADH5 (alcohol dehydrogenase 5 (class III), chi polypeptide)
- CLEC4A (C-type lectin domain family 4 member A)
- FUBP1 (far upstream element binding protein 1)
- TMEM230 (transmembrane protein 230)
- FBXO9 (F-box protein 9)
- ACTB (actin beta)
- HS2ST1 (heparan sulfate 2-O-sulfotransferase 1)
- PROS1 (protein S)
- ALDOA (aldolase, fructose-bisphosphate A)
- TRIM13 (tripartite motif containing 13)
- ITGA2 (integrin subunit alpha 2)
- CA5BP1 (carbonic anhydrase 5B pseudogene 1)
- ALDH9A1 (aldehyde dehydrogenase 9 family member A1)
- MLLT11 (MLLT11 transcription factor 7 cofactor)
- CLEC1B (C-type lectin domain family 1 member B)
- CADM4 (cell adhesion molecule 4)
- BIRC2 (baculoviral IAP repeat containing 2)
- ATP6V0B (ATPase H+ transporting V0 subunit b)
- CCKBR (cholecystokinin B receptor)
- CRYZ (crystallin zeta)
- JMJD7 (jumonji domain containing 7)
- ETV2 (ETS variant transcription factor 2)
- BAZ2A (bromodomain adjacent to zinc finger domain 2A)
- CEP104 (centrosomal protein 104)
- ADAM20 (ADAM metallopeptidase domain 20)
- FRS2 (fibroblast growth factor receptor substrate 2)
- CYP2E1 (cytochrome P450 family 2 subfamily E member 1)
- CDC14B (cell division cycle 14B)
- WSB1 (WD repeat and SOCS box containing 1)
- BNC2 (basonuclin zinc finger protein 2)
- GPER1 (G protein-coupled estrogen receptor 1)
- CLEC2B (C-type lectin domain family 2 member B)
- CDC20 (cell division cycle 20)
- ZNF783 (zinc finger protein 783)
- PDLIM2 (PDZ and LIM domain 2)
- DSG2 (desmoglein 2)

Down-regulated or lower (30):
AMH APBA1 ARHGAP25 BAZ2A BMP10 C1orf35 CD7 CDK10 CEP290 CEP57 CPN2 CYP51A1 DAXX DYRK2 ECEL1 EPOR ERG FAM149B1 FGF18 FOLH1 GFRA3 GINS3 GUCY1A2 LPGAT1 POP4
SEC22B SLC14A2 TFDP1 TNIP1 USP7
